Gene list: CPC019 PC3 6H-BRD-A47832959-10.0
Species: Homo sapiens
Database: Enrichr library LINCS L1000 Chem Pert
Set type: genes differentially expressed after treatment with a drug or compound
Resource: https://clue.io/

Up-regulated or higher (35):
ADRA1A, AHNAK, AIMP2, ALDH6A1, ATXN2L, BLOC1S1, BRD3OS, CACNA1G, CDC40, CHCHD7, CHD3, CLINT1, CNDP2, CTRB2, DENND5B, DNAH3, DSP, ELK4, ERG, FUBP1, GMFB, HESX1, HTR5A, KAT7, KHDRBS3,
KIF22, MELK, NR2E3, PLCE1, PRPF18, PRY, PTMA, SEC63, SNX6, SYNE2

Down-regulated or lower (30):
- ACSBG1 (acyl-CoA synthetase bubblegum family member 1)
- ADAM17 (ADAM metallopeptidase domain 17)
- AKIRIN2-AS1
- AKR1A1 (aldo-keto reductase family 1 member A1)
- ARFIP1 (ARF interacting protein 1)
- ATXN1 (ataxin 1)
- BDH2 (3-hydroxybutyrate dehydrogenase 2)
- BMP7 (bone morphogenetic protein 7)
- BUB1 (BUB1 mitotic checkpoint serine/threonine kinase)
- CACNB1 (calcium voltage-gated channel auxiliary subunit beta 1)
- CAPN9 (calpain 9)
- CCDC40 (coiled-coil domain 40 molecular ruler complex subunit)
- CDH10 (cadherin 10)
- CHRNG (cholinergic receptor nicotinic gamma subunit)
- COCH (cochlin)
- CTSE (cathepsin E)
- DPT (dermatopontin)
- DYRK1B (dual specificity tyrosine phosphorylation regulated kinase 1B)
- EI24 (EI24 autophagy associated transmembrane protein)
- EIF1B (eukaryotic translation initiation factor 1B)
- ESRRA (estrogen related receptor alpha)
- IL12A (interleukin 12A)
- KCNK15 (potassium two pore domain channel subfamily K member 15)
- LARP1 (La ribonucleoprotein 1, translational regulator)
- NOX1 (NADPH oxidase 1)
- NPAS2 (neuronal PAS domain protein 2)
- PDIA6 (protein disulfide isomerase family A member 6)
- RADX (RPA1 related single stranded DNA binding protein, X-linked)
- TAF6 (TATA-box binding protein associated factor 6)
- TBC1D16 (TBC1 domain family member 16)
